Organism: Homo sapiens
Source: Harmonizome dataset LINCS L1000 CMAP Signatures of Differentially Expressed Genes for Small Molecules
Set type: small molecule perturbation
Association: gene-small molecule associations by differential expression of gene following small molecule perturbation
Measurement: gene expression by L1000 assay

Increased expression (13):
DKK3 SHB GNG11 PIK3CA DYNLT1 CD52 1060P11.3 MEST EPCAM CDC42EP3 MAN1A1 F2RL1 ORC1

Decreased expression (12):
- THBS4 (thrombospondin 4)
- TCN1 (transcobalamin 1)
- CXCL1 (C-X-C motif chemokine ligand 1)
- ELOVL5 (ELOVL fatty acid elongase 5)
- TIMP3 (TIMP metallopeptidase inhibitor 3)
- GSN (gelsolin)
- SPARCL1 (SPARC like 1)
- MGP (matrix Gla protein)
- SLC39A6 (solute carrier family 39 member 6)
- RUNX1 (RUNX family transcription factor 1)
- LAMP5 (lysosome associated membrane protein 5)
- UGCG (UDP-glucose ceramide glucosyltransferase)

Gene list: BRD-K16977723_-666_MCF7_6.0_h_10.0_um
